# CRCGN008_HEPG2_24H:E21

Organism: Homo sapiens
Source: Harmonizome dataset Carcinogenome Chemical Perturbation Carcinogenicity Signatures
Set type: small molecule perturbation
Association: gene-small molecule perturbation associations by differential expression of gene following small molecule perturbation
Measurement: gene expression by L1000 assay

diethylstilbestrol 9.95 um perturbation at 24 h in HEPG2 (Carcinogenome)

Increased expression (91):
- CYCS (cytochrome c, somatic)
- BACE2 (beta-secretase 2)
- ABCC5 (ATP binding cassette subfamily C member 5)
- CHMP6 (charged multivesicular body protein 6)
- EGF (epidermal growth factor)
- HERC6 (HECT and RLD domain containing E3 ubiquitin protein ligase family member 6)
- MSRA (methionine sulfoxide reductase A)
- SLC75A1 (solute carrier family 75 member 1)
- MAMLD1 (mastermind like domain containing 1)
- GPER1 (G protein-coupled estrogen receptor 1)
- CD40 (CD40 molecule)
- IGF2BP2 (insulin like growth factor 2 mRNA binding protein 2)
- PDK4 (pyruvate dehydrogenase kinase 4)
- TIAM1 (TIAM Rac1 associated GEF 1)
- ADO (2-aminoethanethiol dioxygenase)
- EZH2 (enhancer of zeste 2 polycomb repressive complex 2 subunit)
- CHN1 (chimerin 1)
- CRTAP (cartilage associated protein)
- CLPX (caseinolytic mitochondrial matrix peptidase chaperone subunit X)
- LSM6 (LSM6 homolog, U6 small nuclear RNA and mRNA degradation associated)
- LYRM1 (LYR motif containing 1)
- PSMB10 (proteasome 20S subunit beta 10)
- CNPY3 (canopy FGF signaling regulator 3)
- MAP7 (microtubule associated protein 7)
- RBMS3 (RNA binding motif single stranded interacting protein 3)
- RRS1 (regulator of ribosome synthesis 1)
- RPN1 (ribophorin I)
- FEV (FEV transcription factor, ETS family member)
- RAP1GAP (RAP1 GTPase activating protein)
- ANO1 (anoctamin 1)
- ZNF589 (zinc finger protein 589)
- CCNH (cyclin H)
- NUP93 (nucleoporin 93)
- TERF2IP (TERF2 interacting protein)
- GAA (alpha glucosidase)
- BPHL (biphenyl hydrolase like)
- COX5A (cytochrome c oxidase subunit 5A)
- MMUT (methylmalonyl-CoA mutase)
- TRDMT1 (tRNA aspartic acid methyltransferase 1)
- PHOX2B (paired like homeobox 2B)
- MCM3 (minichromosome maintenance complex component 3)
- CLEC1A (C-type lectin domain family 1 member A)
- PMM2 (phosphomannomutase 2)
- CCNF (cyclin F)
- SHC1 (SHC adaptor protein 1)
- TIMM17B (translocase of inner mitochondrial membrane 17B)
- CYB5R2 (cytochrome b5 reductase 2)
- OTOR (otoraplin)
- APBB2 (amyloid beta precursor protein binding family B member 2)
- SLC35H1 (solute carrier family 35 member H1)
- ADAMTS9 (ADAM metallopeptidase with thrombospondin type 1 motif 9)
- CCP110 (centriolar coiled-coil protein 110)
- EBNA1BP2 (EBNA1 binding protein 2)
- PSME2 (proteasome activator subunit 2)
- IKZF1 (IKAROS family zinc finger 1)
- PHAF1 (phagophore assembly factor 1)
- LTA (lymphotoxin alpha)
- SLC27A6 (solute carrier family 27 member 6)
- ATP1B3 (ATPase Na+/K+ transporting subunit beta 3)
- IKBKE (inhibitor of nuclear factor kappa B kinase subunit epsilon)
- RASL11B (RAS like family 11 member B)
- ELAC2 (elaC ribonuclease Z 2)
- PLCG2 (phospholipase C gamma 2)
- DCSTAMP (dendrocyte expressed seven transmembrane protein)
- ZFP36 (ZFP36 zinc finger CCCH-type)
- CUBN (cubilin)
- ADGRF5 (adhesion G protein-coupled receptor F5)
- TERT (telomerase reverse transcriptase)
- LAMP5 (lysosome associated membrane protein 5)
- ALDOB (aldolase, fructose-bisphosphate B)
- MADCAM1 (mucosal vascular addressin cell adhesion molecule 1)
- SLC17A1 (solute carrier family 17 member 1)
- MED4 (mediator complex subunit 4)
- TMEM212 (transmembrane protein 212)
- NDUFS1 (NADH:ubiquinone oxidoreductase core subunit S1)
- TLR4 (toll like receptor 4)
- GDAP2 (ganglioside induced differentiation associated protein 2)
- MAPK8 (mitogen-activated protein kinase 8)
- NUCB2 (nucleobindin 2)
- ASCC3 (activating signal cointegrator 1 complex subunit 3)
- DDB2 (damage specific DNA binding protein 2)
- G6PC1 (glucose-6-phosphatase catalytic subunit 1)
- SCD5 (stearoyl-CoA desaturase 5)
- SPTLC3 (serine palmitoyltransferase long chain base subunit 3)
- GOLGA6L9 (golgin A6 family like 9)
- COQ7 (coenzyme Q7, hydroxylase)
- USP53 (ubiquitin specific peptidase 53)
- SWAP70 (switching B cell complex subunit SWAP70)
- PRODH2 (proline dehydrogenase 2)
- PLGLB2 (plasminogen like B2)
- OAS2 (2'-5'-oligoadenylate synthetase 2)

Decreased expression (56):
- HSPB1 (heat shock protein family B (small) member 1)
- CASP7 (caspase 7)
- ADI1 (acireductone dioxygenase 1)
- CDC20 (cell division cycle 20)
- PLEKHJ1 (pleckstrin homology domain containing J1)
- RBM15B (RNA binding motif protein 15B)
- CPSF4 (cleavage and polyadenylation specific factor 4)
- STUB1 (STIP1 homology and U-box containing protein 1)
- FGFR4 (fibroblast growth factor receptor 4)
- FAIM (Fas apoptotic inhibitory molecule)
- PSMD10 (proteasome 26S subunit, non-ATPase 10)
- CASC3 (CASC3 exon junction complex subunit)
- RPS5 (ribosomal protein S5)
- FASTKD5 (FASTK mitochondrial RNA regulator 5)
- CDC25B (cell division cycle 25B)
- BLCAP (BLCAP apoptosis inducing factor)
- ST6GALNAC2 (ST6 N-acetylgalactosaminide alpha-2,6-sialyltransferase 2)
- SPAG4 (sperm associated antigen 4)
- FIS1 (fission, mitochondrial 1)
- TES (testin LIM domain protein)
- HSPA8 (heat shock protein family A (Hsp70) member 8)
- RNF167 (ring finger protein 167)
- RSU1 (Ras suppressor protein 1)
- HMGCR (3-hydroxy-3-methylglutaryl-CoA reductase)
- MELK (maternal embryonic leucine zipper kinase)
- BCR (BCR activator of RhoGEF and GTPase)
- NIPSNAP1 (nipsnap homolog 1)
- HDAC2 (histone deacetylase 2)
- FAM168B (family with sequence similarity 168 member B)
- OXA1L (OXA1L mitochondrial inner membrane insertase)
- NRIP1 (nuclear receptor interacting protein 1)
- DDX3Y (DEAD-box helicase 3 Y-linked)
- RBM15 (RNA binding motif protein 15)
- CDKN1B (cyclin dependent kinase inhibitor 1B)
- PKIG (cAMP-dependent protein kinase inhibitor gamma)
- SMG8 (SMG8 nonsense mediated mRNA decay factor)
- TOP2A (DNA topoisomerase II alpha)
- TATDN2 (TatD DNase domain containing 2)
- LRRC42 (leucine rich repeat containing 42)
- CCDC92 (coiled-coil domain containing 92)
- RNF11 (ring finger protein 11)
- AKAP8 (A-kinase anchoring protein 8)
- BNIP3 (BCL2 interacting protein 3)
- PRKAG1 (protein kinase AMP-activated non-catalytic subunit gamma 1)
- TRIB3 (tribbles pseudokinase 3)
- FAM8A1 (family with sequence similarity 8 member A1)
- GTF2A2 (general transcription factor IIA subunit 2)
- SIRT7 (sirtuin 7)
- TRAPPC3 (trafficking protein particle complex subunit 3)
- PDZD2 (PDZ domain containing 2)
- DNM1L (dynamin 1L)
- BUB1B (BUB1 mitotic checkpoint serine/threonine kinase B)
- PMM1 (phosphomannomutase 1)
- S100A9 (S100 calcium binding protein A9)
- GH1 (growth hormone 1)
- TCEA2 (transcription elongation factor A2)
